Gene set: A-CA-04-2009(H1N1)_7Hour_None_GSE37571
Species: Homo sapiens
Database: Harmonizome dataset GEO Signatures of Differentially Expressed Genes for Viral Infections
Study: GSE37571
Link: http://www.ncbi.nlm.nih.gov/geo/query/acc.cgi?acc=GSE37571
Set type: virus perturbation
Association: gene-virus associations by differential expression of gene following viral infection
Measurement: gene expression by microarray

Increased expression (300):
RASGRP3, LAMP3, RPL30, SAMD9, IFIT5, KRT12, TMEM169, RBM43, NCOA7, NMI, CARD16, PITPNB, YIPF5, DKK4, CXCL10, LMO2, SLFN5, ERV3-2, ZC3HAV1, MZB1, SECTM1, CDCP2, LRRK2, IFI44, TRANK1,
HERC6, OAS1, RPE65, ASH1L-AS1, STX1B, PRR15, EGR1, BEST3, FA2H, LPAR1, UBE2B, H2BW4P, TLE4, RAB5A, C1orf53, XRN1, OASL, RTP4, YBX1, DRC8, CXCL11, TRAM1L1, IFIH1, OVGP1, TMEM31,
LINC00471, TMEM140, CH25H, GNB4, ZSCAN30, URB1-DT, CD69, STAT1, SYNPO2L, CSAG1, CHD2, TOP1MT, ADAM28, ACE2, LGMN, VIM, DTX3L, TOB1-AS1, IFI6, ST7-AS1, IFIT2, DNAJC3-DT, PCDHB15, CLDN1, BCL10,
PMAIP1, USP15, UBXN4, DUT, FST, SAMD9L, LRRIQ3, ARL14, PCGF5, USP18, EIF2AK2, CUL5, SERPINB1, APRG1, DDX3X, TSKU, PHF11, ISG20, CCL26, SPTSSB, ZNF862, HLA-DOA, JAML, OVOL1, ERICH2,
SOCS1, NRIP2, NXT2, IFNB1, HLA-J, CASP5, PABIR3, BST2, PCMT1, DDX60, POLR3GL, FAM76B, CBR3, ATP10A, IL12A, MAK, ACVR1C, GHITM, CCDC71L, KLRA1P, RP9P, EPSTI1, LOC153811, FRMPD4, M6PR,
DNAJA1, LOC100507639, RGS20, ROBO3, PGM5-AS1, OPN3, MGC16275, TLR3, SH2D4B, TRIM69, APOL1, SERPING1, PTGER4, DIPK1C, MAL2, COQ10B, ZNF654, CSAG2, NDUFC1, PHYHD1, GLT8D2, PIK3AP1, GABRQ, PTPRZ1, C1S,
CD70, RBBP6, ATF3, USP41P, DLX3, CASP1, TNFAIP6, LDLRAD1, BAZ1A, IRF1, USP8, SMAD1, NCF2, FANCF, SEPTIN7, GBP3, DCP1A, UCP3, MX2, MAST4, IL22RA1, HLA-F, IL6, NMRK1, IFI16,
CRIPTO, TAGAP, LOC283788, QPCT, CNPY2, B2M, HSD17B11, LEPROT, SHOX2, RALB, MTHFD2L, BTC, MASTL, CXCR2P1, PLCXD3, TRIM38, SP140, SCML1, PLEKHG5, RSAD2, XAF1, RPF1, CREBRF, ETV7, TCEAL1,
PLXNA2, LOC541467, APOL6, GBP4, IFIT3, TIGD1, FOS, TTC33, FAM76A, EID1, FAM153B, MYD88, STAT2, ERGIC2, CISD2, SPDL1, FREM3, LOC283861, FAS, ACTG2, LYPLA1, LYG2, MB21D2, ALB, C6orf52,
FKBP1A, CNP, STOML3, SOX9, SCAMPER, IFIT1, PARP9, NBN, IDO1, SP100, GJD4, MAPK4, GTF2IRD2, SLC2A2, CRB2, MAP3K8, SCAMP1, MIR155HG, TOMM5, BATF2, CCL5, TAS2R7, PRKCI, SSX1, RGS5,
SLC49A4, PCF11, BLZF1, SATB1, CLPSL2, UCHL3, TNFAIP3, KIAA1143, SORD, TRIM14, ZNFX1, MIR9-2HG, TAP1, CXCL9, CD55, RBM11, SP110, PIGY, IL15RA, CTSO, MRPS6, HS3ST5, IL36RN, C11orf96, JAKMIP2,
PPP1R10, MOV10, SP140L, SLC1A3, IGBP1, CHRDL1, HOXD11, JAK2, KLHDC7B, LOC730183, PECAM1, PSEN1, CMTM8, C6orf62, STYK1, ATP6V1B1, LY96, SERPINB9, RPGRIP1, BRCA2, ATOH7, THEM4, TOGARAM2, RAB12, ZCCHC2

Decreased expression (300):
RBMS1, ABI2, TLR10, VPS41, KIF4A, LYPD1, TBCCD1, ZNF416, ELL2, KDM1B, CLSTN1, DCTN1, RPAP2, CYREN, EEPD1, WT1, EFNB1, ANKHD1, DGKD, ZC3H8, NXT1, PPFIA1, MSL2, RNF113A, RIMKLA,
TRIM37, SMYD4, LOC100128175, PPARA, STARD9, CEMP1, TRPV6, DLG5, FUT1, MACC1, ZNF764, ZNF473, KAT7, PLXDC1, ASXL2, FAM86B3P, KIF3B, SMAD9, GNL1, YTHDF1, C11orf58, CDK9, NAT10, QSOX2, VPS26B,
CPAMD8, MIR17HG, TMEM138, PODXL, DYRK2, METTL2A, RPN1, ING2, TGFBRAP1, CNOT10, FHL2, PNPO, TGOLN2, RCL1, ATP2A2, TMEM161B, C8orf33, ELP1, LTO1, EPPIN, TNKS, KANK1, C6orf47, ARRB1, GBX2,
RAB5B, ADCY1, USP7, ACAD9, B4GALT1, FNDC3B, FAM27E3, IRX6, OSBPL3, DUSP10, TMEM184B, RGPD5, FBXO25, NDEL1, TREX2, SERINC5, DEFB123, MYO6, STXBP5, SIRAL1, MARCHF6, RASSF5, PDE3B, PPP1CC, MTMR14,
FLCN, PGPEP1, PGAP4, ZBTB44, DTNB, RASAL2, NDUFA8, FAM91A1, TRPS1, SULF2, ZNF829, TMEM231, AP5Z1, DGCR2, PAGR1, NMT1, DAZ2, VIPAS39, LCOR, BLCAP, MPZL3, PIK3CD, NISCH, OR8G1, HEATR3,
GFOD1, CDH1, NAA40, RNF220, H6PD, YTHDF2, PHF3, ASPG, TEFM, EEA1, MPP2, NBR2, TFAP2B, YWHAG, RGP1, GTF3C4, VPS54, MMS19, POP7, RASSF4, PTPRT, OPA1, COPS2, OR2J2, CCBE1,
LSG1, DPH2, URB1, GGCT, RETREG2, LMCD1, USP34, HOXB1, ADAMTS15, PALS2, HGS, E2F6, SACS, SIPA1L3, RAB21, NUS1, RPL41, IQCE, CASP3, UTRN, TMEM121, YLPM1, PPY2P, RTL10, MXD4,
C1orf74, NGRN, SCAI, ZFP14, TANC1, TBCC, OIP5-AS1, UBIAD1, SBNO1, MPZL2, SLC4A4, BPIFB3, RPRD2, ERCC6, ZSWIM1, PATE1, U2AF1, CTDSP2, SLC25A42, DEPDC5, AKTIP, TRIM11, MSX2, ZNF845, MSH6,
DNAJC17, SCO1, HTR1D, DMXL1, MTMR4, PLXND1, APLP2, KIF18B, KLK12, PARN, CNKSR3, GDPD1, ATAD2B, PPTC7, KIDINS220, CSNK1D, DIAPH1, TMTC3, UQCC6, CCT4, TMEM43, ZNF792, SEMA4F, TBC1D13, CCDC127,
HIP1R, HSPH1, TMCO6, TMEM127, FLAD1, SACK1D, AHI1, C2orf15, FRAT2, LRRC14, TACR1, COG8, KCNK6, TAF1A, CDR2, LOC401176, U2SURP, POLR2D, SCN5A, DNMT3A, RPP38, SNX33, MAPK7, TRIM58, ANKS6,
CCDC85C, ULK4, PYM1, ZNF550, COG5, LOC100506469, NUP98, KHDC4, SNHG7, KLHL21, CTNNB1, POGLUT2, PTCD3, TAF13, MFAP3L, FAT2, GGA2, FN3KRP, TBL2, SF1, FNIP2, EIF3C, C11orf87, PDP2, PPM1A,
NSD2, EFNA5, MERTK, CIAPIN1, XRCC2, NOL9, ESPN, USP22, PLTP, CAPN2, ANKRD23, GNE, DCAF4, LOC643659, MAP2K1, RTTN, SAMD7, TACC1, ZNF567, ZNF182, NADSYN1, ANKRD30BL, NCOA3, ABCF1, NDUFAB1
